Organism: Homo sapiens
Source: Enrichr library LINCS L1000 Chem Pert
Set type: genes differentially expressed after treatment with a drug or compound
Resource: https://clue.io/

Up-regulated or higher (28):
- GPRC5A (G protein-coupled receptor class C group 5 member A)
- FXYD2 (FXYD domain containing ion transport regulator 2)
- LOC728855
- ANPEP (alanyl aminopeptidase, membrane)
- CFI (complement factor I)
- CCL2 (C-C motif chemokine ligand 2)
- REG1A (regenerating family member 1 alpha)
- KCNJ16 (potassium inwardly rectifying channel subfamily J member 16)
- MAPT (microtubule associated protein tau)
- STC1 (stanniocalcin 1)
- TIPARP (TCDD inducible poly(ADP-ribose) polymerase)
- GPX3 (glutathione peroxidase 3)
- SOCS2 (suppressor of cytokine signaling 2)
- XIST (X inactive specific transcript)
- CAV2 (caveolin 2)
- PNP (purine nucleoside phosphorylase)
- GALC (galactosylceramidase)
- CXCL1 (C-X-C motif chemokine ligand 1)
- ZMYM2 (zinc finger MYM-type containing 2)
- DNAJC15 (DnaJ heat shock protein family (Hsp40) member C15)
- PLCB1 (phospholipase C beta 1)
- PRKCA (protein kinase C alpha)
- CXCL8 (C-X-C motif chemokine ligand 8)
- IGHD (immunoglobulin heavy constant delta)
- TM4SF1 (transmembrane 4 L six family member 1)
- ZBTB20 (zinc finger and BTB domain containing 20)
- FBP1 (fructose-bisphosphatase 1)
- TXNL4B (thioredoxin like 4B)

Down-regulated or lower (36):
- DNM1L (dynamin 1L)
- GGH (gamma-glutamyl hydrolase)
- DLK1 (delta like non-canonical Notch ligand 1)
- COMP (cartilage oligomeric matrix protein)
- SLPI (secretory leukocyte peptidase inhibitor)
- DCN (decorin)
- KRT5 (keratin 5)
- CD24 (CD24 molecule)
- CD164 (CD164 molecule)
- CDC42BPA (CDC42 binding protein kinase alpha)
- NRIP1 (nuclear receptor interacting protein 1)
- TIMP3 (TIMP metallopeptidase inhibitor 3)
- ATP1B1 (ATPase Na+/K+ transporting subunit beta 1)
- SRSF6 (serine and arginine rich splicing factor 6)
- SPINK1 (serine peptidase inhibitor Kazal type 1)
- HPGD (15-hydroxyprostaglandin dehydrogenase)
- IGL (immunoglobulin lambda locus)
- PEG3 (paternally expressed 3)
- GUSBP3 (GUSB pseudogene 3)
- CDC20 (cell division cycle 20)
- AKR1B10 (aldo-keto reductase family 1 member B10)
- LUM (lumican)
- EIF1AY (eukaryotic translation initiation factor 1A Y-linked)
- FGG (fibrinogen gamma chain)
- FGB (fibrinogen beta chain)
- GPM6B (glycoprotein M6B)
- DTX4 (deltex E3 ubiquitin ligase 4)
- FGA (fibrinogen alpha chain)
- KRT17 (keratin 17)
- PPP2R5E (protein phosphatase 2 regulatory subunit B'epsilon)
- DDX3Y (DEAD-box helicase 3 Y-linked)
- RPS4Y1 (ribosomal protein S4 Y-linked 1)
- MFAP5 (microfibril associated protein 5)
- COL5A2 (collagen type V alpha 2 chain)
- C5 (complement C5)
- MAP7 (microtubule associated protein 7)

Set: LJP009 HCC515 24H-saracatinib-0.12
